Silenced gene: PRKAG3
Species: Homo sapiens
Database: CM4AI KOLF21J CRISPRi Gene Perturbation Atlas, Harmonizome

Up-regulated genes (190):
GCNT3, CATSPERD, LTB4R2, UHMK1, SULT1A3, DNAJC22, TSKU, NOTCH2NLR, RGCC, GML, GALR3, CERKL, PCDHGA12, BCL9L, GJD4, TMEM167B, GYS2, ZNF273, CDH19, FCER2, H4C14, NIPA1, TMEM132E, WDR97, HSD17B7,
MTO1, GPAT2, PLIN4, SLC22A11, PNMA5, KCNE4, ADAP2, CFHR5, CHLSN, COL19A1, KCNA2, OTUD6A, TMEM238L, KLHL30, MAMLD1, SLFN12L, CFB, TREX2, HSF4, HTRA4, TMEM89, LYVE1, CYP2D6, FUT2, OR4D9,
H3C7, PER1, TBATA, ADAMTS2, TBX10, RNF133, PPP1R3A, CPNE8, CATSPER1, C1orf216, POF1B, PCDHGC4, ATP6AP2, MMP25, GNLY, NEUROD4, P2RX2, CELF6, TGM2, C11orf58, C3AR1, NPAS4, KLK7, ANKRD30B, SSTR5,
SLC22A24, SELL, RXFP2, RESP18, CHD2, C4BPB, ERRFI1, YTHDF3, MARCOL, CDH5, MAGEB17, NT5C1A, HCRTR2, TREML4, APLN, PAGE4, CSF2RB, RASGRP3, RSPH10B2, BSND, MB, DHRS9, FABP12, UBE2L5, SLC22A6,
NPTX1, HSPB9, PHOSPHO1, PLA1A, TPSD1, CLEC12A, CACNG3, NIPAL4, CCDC187, PLVAP, PYHIN1, COPZ2, SOX14, MTHFD2, NKX6-1, PGPEP1L, AGXT, DNAAF1, CEACAM16, C1QTNF9, PPP6C, CSNK2A3, LY6G6C, NR5A1, ZNF467,
BBIP1, RFPL3, FAM3D, MMP10, ITGAX, HLF, METTL1, HIGD2A, MPL, CTRC, EVPL, TSC22D3, OR4M2, MROH2A, C6orf58, HSD3B2, ITGA3, FAHD1, C9orf57, MAPK11, SCPPPQ1, OR1B1, TMPRSS15, C4BPA, NLRP5,
KAZALD1, SCRT2, PECAM1, UTS2B, MAGIX, PEAR1, ST6GALNAC2, FAM3C, RAB44, ME1, TFAP2A, MRPL27, CD53, SCN7A, SIGLEC9, ACKR1, IL1R1, PANO1, HCRT, ADGRE3, COQ10B, GJC2, LGR5, FRMPD2, CTDNEP1,
DYNAP, GPBAR1, DEFB107B, PTH1R, GSTM5, WAPL, SMIM43, METTL13, PRB1, FOXP3, DYTN, FARP2, TRPV6, CRYGA, FCER1G
